LJP007 PC3 24H-INK-128-10
Homo sapiens, Enrichr library LINCS L1000 Chem Pert

Set type: genes differentially expressed after treatment with a drug or compound
Resource: https://clue.io/

Up-regulated or higher (88):
TNFSF10, CPD, VAT1, AREG, SLC16A6, SELENOP, FBLN1, FGFR2, GPRC5A, CTSB, BTG1, KLHL24, GPNMB, RETREG2, CDK19, TPP1, DUSP4, DDIT3, JAG1, LUM, HLA-E, AMDHD2, KYNU, CCNG2, FOXO4,
HLA-B, FUCA1, TIMP3, FAM50A, SNHG32, GABRP, IRS2, CLCN3, CPB1, CAMK2N1, FMO2, NAV2, MANSC1, ZNF91, CEACAM6, PBXIP1, TXNIP, MMP7, CRISP3, MET, STK39, CCN2, LAMA3, LDOC1, IL6R,
AHR, PLPP2, OLFM4, TM4SF1, SAT1, PLCB4, BHLHE41, SFRP1, VNN1, FOXC1, GNS, LAMP2, GRN, LXN, IL6ST, TFPI, EPAS1, EMP1, IGF2BP3, SQSTM1, MAFF, AVPI1, LY75, ANXA4, CEBPA,
VIM, BICC1, TIPARP, IDS, UGCG, KRT19, SDC4, SERINC3, TACSTD2, IRS1, P4HTM, TRIM2, NPC1

Down-regulated or lower (61):
AK4, ARPP19, BBOX1, BNIP3, BTG3, CASP7, CDC6, CDK1, CHORDC1, CNN3, COCH, DTL, EBP, ENO1, FABP5, FADS2, FEN1, GINS1, GINS2, GPR88, GTF2A2, HSPH1, ID3, IFRD2, JPT1,
KIT, LSM6, MCM3, MCM6, MELK, MRPS7, MYBPC1, MYCBP, NME1, NREP, NUP85, P4HA1, PAICS, PBK, PCLAF, PCP4, PKIA, PLOD2, POLE2, PSMB2, RFC2, RFC3, RGS4, RHOB, RRM2,
S100A10, SFN, SLC16A3, SRM, TFDP1, TFRC, TRAPPC3, TUBB2B, TUBG1, TYMS, UCHL1
